Organism: Homo sapiens
Source: Harmonizome dataset Carcinogenome Chemical Perturbation Carcinogenicity Signatures
Set type: small molecule perturbation
Association: gene-small molecule perturbation associations by differential expression of gene following small molecule perturbation
Measurement: gene expression by L1000 assay

Increased expression (100):
- RPP38 (ribonuclease P/MRP subunit p38)
- UBQLN2 (ubiquilin 2)
- NR1H2 (nuclear receptor subfamily 1 group H member 2)
- MOK (MOK protein kinase)
- MSRA (methionine sulfoxide reductase A)
- NANOS3 (nanos C2HC-type zinc finger 3)
- CBR3 (carbonyl reductase 3)
- GNAI1 (G protein subunit alpha i1)
- ABCC5 (ATP binding cassette subfamily C member 5)
- MYLK (myosin light chain kinase)
- KIFBP (kinesin family binding protein)
- PRR15L (proline rich 15 like)
- SSBP2 (single stranded DNA binding protein 2)
- NMU (neuromedin U)
- PLSCR1 (phospholipid scramblase 1)
- GFOD1 (Gfo/Idh/MocA-like oxidoreductase domain containing 1)
- VGLL4 (vestigial like family member 4)
- CEBPZ (CCAAT enhancer binding protein zeta)
- SOCS2 (suppressor of cytokine signaling 2)
- PFKL (phosphofructokinase, liver type)
- TIAM1 (TIAM Rac1 associated GEF 1)
- CYCS (cytochrome c, somatic)
- KDM5A (lysine demethylase 5A)
- CHN1 (chimerin 1)
- DHDDS (dehydrodolichyl diphosphate synthase subunit)
- MAP7 (microtubule associated protein 7)
- MAPKAPK5 (MAPK activated protein kinase 5)
- MMP1 (matrix metallopeptidase 1)
- GSTZ1 (glutathione S-transferase zeta 1)
- HLA-DRA (major histocompatibility complex, class II, DR alpha)
- BPHL (biphenyl hydrolase like)
- GATD3 (glutamine amidotransferase class 1 domain containing 3)
- PRPF18 (pre-mRNA processing factor 18)
- TASOR2 (transcription activation suppressor family member 2)
- CDC45 (cell division cycle 45)
- BOLA1 (bolA family member 1)
- DCUN1D4 (defective in cullin neddylation 1 domain containing 4)
- GNA15 (G protein subunit alpha 15)
- RNF115 (ring finger protein 115)
- KIF20A (kinesin family member 20A)
- RFNG (RFNG O-fucosylpeptide 3-beta-N-acetylglucosaminyltransferase)
- SEPHS1 (selenophosphate synthetase 1)
- SGCB (sarcoglycan beta)
- NAMPT (nicotinamide phosphoribosyltransferase)
- BIN3 (bridging integrator 3)
- PSMB8 (proteasome 20S subunit beta 8)
- SLC25A10 (solute carrier family 25 member 10)
- TMEM164 (transmembrane protein 164)
- PRKCD (protein kinase C delta)
- STAM (signal transducing adaptor molecule)
- UGT1A10 (UDP glucuronosyltransferase family 1 member A10)
- TAF11 (TATA-box binding protein associated factor 11)
- HGS (hepatocyte growth factor-regulated tyrosine kinase substrate)
- TENM3 (teneurin transmembrane protein 3)
- SCHIP1 (schwannomin interacting protein 1)
- CDCA4 (cell division cycle associated 4)
- CSTF2T (cleavage stimulation factor subunit 2 tau variant)
- GSK3B (glycogen synthase kinase 3 beta)
- SLC75A1 (solute carrier family 75 member 1)
- RPA3 (replication protein A3)
- MBOAT7 (membrane bound acylglycerophosphatidylinositol O-acyltransferase MBOAT7)
- HSPA14 (heat shock protein family A (Hsp70) member 14)
- CRADD (CARD and death domain containing adaptor protein)
- PCDHB3 (protocadherin beta 3)
- RNF38 (ring finger protein 38)
- TMEM158 (transmembrane protein 158)
- SLC26A2 (solute carrier family 26 member 2)
- FPGS (folylpolyglutamate synthase)
- GATA2 (GATA binding protein 2)
- NOSIP (nitric oxide synthase interacting protein)
- MTCH1 (mitochondrial carrier 1)
- TIPARP (TCDD inducible poly(ADP-ribose) polymerase)
- EVL (Enah/Vasp-like)
- PPP2R1A (protein phosphatase 2 scaffold subunit Aalpha)
- GRWD1 (glutamate rich WD repeat containing 1)
- DPM3 (dolichyl-phosphate mannosyltransferase subunit 3, regulatory)
- UBE2E1 (ubiquitin conjugating enzyme E2 E1)
- NPR2 (natriuretic peptide receptor 2)
- HAPSTR1 (HUWE1 associated protein modifying stress responses)
- LILRB2 (leukocyte immunoglobulin like receptor B2)
- SRGN (serglycin)
- MAFB (MAF bZIP transcription factor B)
- TMEM14A (transmembrane protein 14A)
- MED28 (mediator complex subunit 28)
- DUSP3 (dual specificity phosphatase 3)
- KLHL9 (kelch like family member 9)
- TCFL5 (transcription factor like 5)
- ZNF267 (zinc finger protein 267)
- CRK (CRK proto-oncogene, adaptor protein)
- ZC2HC1A (zinc finger C2HC-type containing 1A)
- UPB1 (beta-ureidopropionase 1)
- FNBP1L (formin binding protein 1 like)
- POLD1 (DNA polymerase delta 1, catalytic subunit)
- TMUB2 (transmembrane and ubiquitin like domain containing 2)
- NADSYN1 (NAD synthetase 1)
- PHKG2 (phosphorylase kinase catalytic subunit gamma 2)
- CLEC7A (C-type lectin domain containing 7A)
- ACSM2A (acyl-CoA synthetase medium chain family member 2A)
- RBFOX1 (RNA binding fox-1 homolog 1)
- CBX6 (chromobox 6)

Decreased expression (75):
IARS2, PCNA, CCNB2, CNDP2, TRIB3, CD320, HACD3, CASP7, CHMP4B, PECR, HSD17B11, HLA-DMA, MTFR1, VDAC1, GNAS, OXA1L, PRPF4, MACF1, ATP6V1D, FHL2, HSPA8, LOC124907782, FIS1, CUL1, S100G,
MAPK13, ERC2, PPP2R5A, SLC2A6, EEF1B2, ST6GALNAC2, CD58, RFX7, CCNB1, GDE1, ARHGAP25, S100PBP, RPS8, RPL4, PWP1, ZNF507, NDUFA10, NR0B2, AMIGO2, MXRA7, ZFYVE26, TBKBP1, ERBB2, NCALD, SYNGAP1,
ZMYM6, HRC, MYOM1, OGN, ZW10, NVL, ATP7B, OR1D2, OTUD3, DCPS, TGFA, ALDH1A1, SP4, SSRP1, MOSPD1, SMYD2, CCR9, RDH11, LOC102723713, CEP41, AIDA, WDR26, NPC1L1, ZNF514, DENR

Set: CRCGN008_HEPG2_24H:G11
methoxychlor 2.5 um perturbation at 24 h in HEPG2 (Carcinogenome)
